Organism: Homo sapiens
Source: CM4AI KOLF21J CRISPRi Gene Perturbation Atlas, Harmonizome

Up-regulated genes (229):
ABCC11, ACKR4, ACR, ACSM3, ADAD1, ADRB3, AKR1C8, ALB, ALOX5AP, ALPK2, ALX4, ANXA1, APLNR, APOA2, APOA5, APOBEC2, ARL5C, ARR3, ASB4, B3GNT3, BCL2A1, BFSP2, BRAP, C1orf141, C1QTNF1,
C1QTNF9, C1QTNF9B, C22orf42, C4BPA, C9orf57, CACNA1S, CACNG1, CARMIL1, CATSPERH, CBLN3, CDH17, CDH5, CDK5RAP2, CDKN2A, CDRT15L2, CEACAM20, CFAP107, CHI3L1, CLDN2, CLEC12A, CLEC1A, CNR2, CNTD1, CTAG2, CTSW,
DAB2, DKK4, DMTN, DNAAF4, DUS2, EEF2, EFCAB12, ELOVL3, F10, FAM178B, FAM240A, FAM240C, FGF16, FIZ1, FOXC1, FRY, GAB3, GALNTL6, GARIN3, GFPT1, GGT5, GH1, GIPC3, GLOD5, GLYATL3,
GPR151, GPX1, GPX5, GREB1L, GRIA2, GRIK5, HBA1, HBM, HMGCS2, HPD, HTR3C, ICAM4, IFNE, IL10, IL10RA, IL12RB1, IL22RA1, IL22RA2, ISG15, JRK, KASH5, KCNH2, KCNJ9, KCTD6, KDELR3,
KLC2, KLHL36, KLK7, KRT80, KRTAP8-1, LACC1, LGR5, LIMK1, LIMS3, LOC124903372, LPCAT1, LY86, LYLDT1, MFAP4, MICOS10-NBL1, MINDY4B, MIOX, MISP3, MRC1, MRFAP1, MT1H, MUC5B, MUCL3, MYBPHL, NARS1,
NCR3, NCS1, NEK9, NEUROG3, NLRP14, NOTCH2NLB, NTRK2, NUFIP1, NUTM2B, NXNL1, OLFM4, OR1L8, OR2B2, OR52N1, OR56A4, OR6B1, PARP3, PCDHA2, PCDHA3, PCDHGA4, PCDHGB3, PCDHGC5, PCLAF, PDCD1LG2, PIK3CG,
PIM1, PITX1, PLIN1, POLR3K, PPEF2, PPP1R3D, PRDM12, PRDM13, PRG2, PRR18, PRSS56, PRSS57, PRSS8, PSCA, PTPRC, PTPRH, RAB6D, RAX, REN, RERGL, RGL4, RIN1, RNF122, ROPN1, RPEL1,
RUSF1, RXFP2, SBK3, SCGB1A1, SCN10A, SEMA3G, SERPINA6, SH3TC2, SIGLEC9, SIX2, SLC35G6, SLC36A3, SLC4A1, SLC9A3, SMCP, SMPD1, SMYD4, SOWAHA, SPDYE11, SPMAP2, ST6GALNAC1, SYTL1, TAS2R46, TG, THBD,
TLR1, TLX3, TMEM132C, TMEM212, TMEM45B, TMPRSS7, TP53AIP1, TPRN, TREML2, TRIM29, TSKS, TTC21A, TYR, UBXN10, UMODL1, UNC119, UNC45B, UTS2B, VAMP7, VPS13C, WEE2, WT1, XKR3, ZNF366, ZNF451,
ZNF467, ZNF606, ZSCAN4, ZSWIM2

Silenced gene: ACOT8
